# ORE-1001

Organism: Homo sapiens
Source: Enrichr library LINCS L1000 Chem Pert Consensus Sigs
Set type: genes differentially expressed after treatment with a drug or compound
Resource: https://maayanlab.cloud/sigcom-lincs/#/Download

Up-regulated or higher (244):
ABAT, ABCA8, ACP5, ADAM8, ADAMTS1, ADAMTS5, ADD3, AGT, AIM2, AMDHD2, ANPEP, APOBEC3B, APOC1, ARHGAP6, ARMCX1, ARMCX2, ASCL1, ATM, AXIN1, BBOX1, BCL2A1, BEX4, C2CD5, CA12, CAPN3,
CCL5, CCNB1, CDC20, CDC42, CDH2, CDKN2C, CHI3L1, CHI3L2, CIB1, CLDN7, CLDN8, CLEC11A, CLEC7A, COL6A3, CPVL, CRIP1, CRK, CRYAB, CTSD, CTSS, CX3CR1, CXCL12, CYBA, DCN, DCT,
DHRS2, DLD, DNAJA3, DOK5, DPYD, EDNRB, EFEMP1, EIF5, EMP3, ERI2, ERLIN2, FABP7, FAM107A, FAP, FAR2, FBP1, FEZ1, FGR, FKBP11, GABRP, GALNT1, GAS1, GLDC, GMFB, GOLGA8H,
GPM6B, GSPT2, GTPBP8, GULP1, GZMA, HAS2, HAT1, HEY1, HNMT, HOPX, HPGD, HSD17B11, ICAM2, ID4, IFI30, IFNAR1, IL32, IRF8, ISLR, ITGAE, JCHAIN, KLF2, KLHDC8A, KRT19, KRT7,
LAMA4, LAMP5, LAT2, LDB2, LGALS2, LMO2, LRRC17, LTF, LUM, LXN, LY75, LY86, LY96, LYN, MAGEA12, MAGEA3, MAGEA6, MAMLD1, MARCKS, MB, MBOAT7, MCUB, MEOX2, METRN, MEX3D,
MGAT4A, MICAL1, MLPH, MME, MMP7, MS4A4A, MS4A6A, MT1E, MT1G, MT1H, MT1HL1, MT2A, MX2, MYBL1, MYBPC1, NANOG, NDP, NDUFA3, NEBL, NETO2, NID2, NKG7, NME5, NOX4, NR2F1,
NRCAM, NREP, NRIP3, NSA2, NUSAP1, PAN2, PAPSS2, PCLAF, PDGFRA, PDZRN3, PEPD, PFKM, PHLDA2, PIP, PLBD1, PLCB1, PLK1, PLK2, PLP1, PLSCR4, PMP2, PNKP, PNMA2, PODXL, POLR2I,
POSTN, POU2AF1, PPA1, PRKACB, PRKAR2B, PRKD1, PROM1, PRUNE2, PTTG1, PTX3, PUDP, RAB29, RASGRP1, RELB, RGS1, RGS10, RGS4, RHOBTB3, RIPOR2, RNASE6, ROPN1B, S100A9, SACS, SCAND1, SCN3A,
SDF2L1, SGK1, SLC1A1, SLC2A10, SLC4A4, SLC5A6, SLC7A7, SLN, SMPDL3A, SNX7, SORBS3, SPON1, SRGN, STS, TAF10, TARP, TBC1D4, TBX2, TCTA, TFEC, THBS2, TMEM158, TMEM176A, TMEM176B, TMT1A,
TNFAIP2, TNFSF13, TNNT1, TRIB2, TTYH1, TYMP, TYMS, UBE2S, UCP2, UGT2B28, VCAN, VEGFC, YWHAE, ZIC1, ZNF185, ZNF274, ZNF580, ZNF83, ZYX

Down-regulated or lower (248):
A2M, AADAC, ABCC1, ABCC3, ABHD4, ABHD6, ABLIM1, ACKR1, ACKR3, ACOT7, ACOT9, ACSL5, ACTB, ADIRF, ADM, AGR2, AHNAK2, AKR1B10, AKR1C1, AKR1C2, AKR1C3, ALDH1A1, ALDH2, ALDH3A1, ALDH3A2,
ANO1, ANXA1, ANXA3, AOC3, APOB, APOD, AQP3, ARG2, ARNT2, ATP11B, AUTS2, AVPI1, BLNK, BMP4, BTG3, C2CD2, C3, CADM1, CALCOCO2, CASP2, CASP3, CAV1, CAV2, CCL20, CCND2,
CD320, CD99, CEACAM1, CEACAM6, CELSR1, CFD, CHAC1, CIAO3, CIT, CLDN1, CLU, CNOT4, COCH, COL15A1, COL4A6, COMP, CPE, CRLF1, CTH, CUL1, CXADR, CXCL1, CXCL14, CXCL2, CXCL3,
CXCL5, CYP4B1, DAXX, DDX3Y, DEFA5, DEFA6, DEFB1, DEGS1, DES, DPT, DTX4, EIF1AY, ELL2, EPHA2, EPHB2, EPHX1, ETS2, F3, FABP1, FAM13A, FBN2, FGFR1, FGFR3, FILIP1L, FKBP4,
FLRT2, FNBP1, FOXF1, G0S2, GALNT2, GAPDH, GCLC, GLS2, GNA15, GNAI1, GNAS, GPR153, GPR87, GPX3, GRB7, GSN, GSTA1, HBEGF, HLA-B, HLA-DQA1, HOMER2, HSPA4L, HSPG2, ID1, IGFBP5,
IKZF1, IL18, ITGA6, ITGB1BP1, ITGB4, ITM2A, JAG1, JUP, KANK1, KDM5D, KLHL21, KLK10, KLK11, KRT6A, LGR5, LPAR2, MAN2A1, MAOA, MAP7, MECOM, MEF2C, MET, MKNK1, MMP10, MX1,
MXRA7, MYH11, MYO1B, NINL, NIPBL, NMU, NPTX2, NQO2, NXN, OAS3, OLFM1, OLFM4, OSBPL2, OSMR, PCDH9, PCK1, PCP4, PDE3B, PDGFC, PDZD2, PERP, PFKFB3, PGC, PID1, PIK3C2B,
PIR, PKP1, PLA2G2A, PLAGL2, PLIN1, PLPP1, PMEPA1, PPL, PSAT1, PTCH1, RAB40B, RBP4, REG1A, REG1B, REG3A, RNF43, RPS4Y1, S100A2, S100P, SCGB1A1, SCGB1D2, SCNN1A, SDC2, SELENOP, SEMA3A,
SERPINF1, SERPING1, SFN, SHC1, SIK1, SIRT3, SKAP2, SLC12A2, SLC37A4, SLC38A1, SLC7A11, SLC7A5, SLCO3A1, SLCO4A1, SORBS1, SPINK4, SPOCK1, SPRR1B, SQSTM1, SRC, SST, STAP1, STAT3, STK10, STXBP6,
TGFA, TGFBI, THBS4, TIMP1, TM7SF2, TMBIM1, TMEM106B, TMEM43, TP63, TRH, TSPAN7, TUBB, TXNIP, UXS1, VWF, WIF1, WNK1, YBX3, YME1L1, ZBTB16, ZMYND8, ZNF395, ZNF586
